Gene set: Glucocorticoids Spasmolytic Polypeptide Metaplasia GSE107736 1
Species: Mus musculus
Database: Enrichr library RNAseq Automatic GEO Signatures Mouse
Study: GSE107736
Set type: genes differentially expressed between conditions of a GEO RNA-seq study

Up-regulated or higher (250):
2700049A03Rik, Abca5, Ablim1, Ablim2, AC182748.2, Adamtsl2, Adnp2, Agbl1, Ahcyl2, Akap11, Amy2a1, Amy2b, Aqp4, Arg2, Arhgap26, Arhgef38, Arid4b, Arl13b, Atf7, Atosa, Atp13a3, Azin1, B4galnt1, B4galnt2, Bach1,
Baiap2, Baz2b, Bbs9, BC021767, Bcl2l1, Bicd1, Blzf1, Bmpr2, Btbd3, Cacna1h, Cacna2d1, Calcoco1, Cavin2, Ccdc186, Cdk17, Cdk19, Cebpd, Cecr2, Cep44, Cep85, Cfl2, Chd6, Chd9, Chic2, Chil5,
Cilk1, Cilp, Clcn3, Clec12b, Clk1, Clk4, Cnbd2, Cpeb3, Crispld2, Csnk1g1, Cym, Cyth3, Deptor, Dgkg, Dmd, Dock9, Dpep1, Dyrk1b, Ednrb, Epc2, Etfbkmt, Fam107a, Fam13a, Far1, Fbxl20,
Fbxl3, Fchsd2, Fkbp5, Foxo3, Fry, Fut4, Gabpa, Gan, Glul, Gm4956, Golga7, Hadhb, Hapstr1, Hbp1, Hif3a, Hltf, Hmga2, Hrct1, Hsdl2, Ifitm10, Il6ra, Inpp5k, Insr, Insyn2a, Iqank1,
Isl1, Kcna2, Rbp2, Kdm6a, Kdm7a, Kifc2, Klf7, Klf9, Klhl24, Kmt5b, Lct, Lipe, Lnx2, Lratd2, Lrch1, Lurap1l, Ly96, Lztfl1, Marchf7, Mchr1, Mex3c, Miga1, Mkrn1, Mmrn1, Mob1b,
Mpp7, Mxra8, Myh11, Myzap, Ncoa2, Ncoa7, Ndnf, Neu3, Nipal3, Nr1d1, Nr1i2, Nt5dc3, Obp2a, Ocrl, Optc, Ovgp1, Pcf11, Pdcd4, Pdha1, Pdk4, Per1, Pex11a, Pfkfb2, Phactr2, Phkb,
Pi4k2b, Pigh, Pik3c2g, Pik3ca, Pim3, Piwil4, Plcb1, Plcl1, Plekhs1, Plod2, Plpp1, Pot1b, Pou2f1, Ppp4r3b, Prkab2, Psd3, Ptgs1, Rab43, Rab5a, Ralgapa1, Ralgapa2, Rb1cc1, Rbbp6, Rbm33, Rbm39,
Rbm41, Reps2, Rgcc, Rgs17, Rhbdd1, Rims1, Rnf152, Rnf214, Rpgrip1, Rps6ka5, Rsf1, Rttn, Sbk3, Serinc3, Sfrp1, Sgms1, Sgsm3, Sh3bgr, Sike1, Slc12a6, Gda, Slc26a10, Slc38a2, Slc43a3, Slc7a11,
Slit3, Smad4, Socs7, Sorbs2, Sowahc, Spag9, Spock2, Sptlc2, Srpk2, Ssu2, St6galnac5, Stag2, Stc1, Strn3, Stx17, Syt7, Tacr2, Tagln, Tc2n, Tcp11l2, Tff3, Tjp1, Tmem65, Tmem87a, Tmem87b,
Tmod2, Tnks2, Tnxb, Tpm2, Tpp2, Trim33, Trnp1, Trp53inp1, Trpv6, Tsc22d2, Ubald2, Ube2b, Ube4b, Ubxn7, Utrn, Washc2, Wipi1, Ypel5, Zbed6, Zdhhc20, Zfp438, Zfp445, Zfp871, Zmym2, Zmym5

Down-regulated or lower (250):
Adam19, Adgre1, Adm, Afg2a, Alg8, Apln, Aplnr, Arhgap30, Arhgap45, Arhgdib, Atf6b, Atp6v0d2, B2m, B3gnt7, Basp1, Bglap3, Bin2, Bpifb1, Btg2, C1qa, C1qb, C1qc, Cad, Ccdc80, Ccl12,
Ccnd2, Ccr2, Ccr5, Cd37, Cd52, Cd74, Cd93, Cda, Cdk2ap2, Celsr1, Ciita, Ckap4, Clca3a2, Clec4a3, Clec4n, Clu, Cmtm3, Col6a5, Coro1a, Cpox, Cpxm1, Creb3l1, Creld2, Cry1, Csf1r,
Csf2rb, Ctss, Cx3cr1, Cxcr6, Cyba, Cpn1, Cyth4, Dab2, Dchs1, Dio2, Diras2, Efna1, Egln3, Emb, Emid1, Engase, Enoph1, Ephb1, Ets1, Evi2a, Fam174b, Fam221a, Fam43a, Fbln1, Fcer1g,
Fcgr1, Fgd2, Fgfr4, Fgr, Fkbp4, Fmnl1, Fmnl3, Fpgs, Gm21013, Gmppb, Gosr2, Gsdmc2, Gsdmc3, Gsdmc4, Gsdmcl2, H2-Aa, H2-Ab1, H2-DMa, H2-DMb1, H2-Eb1, H2-K1, H2-Q4, H2-Q5, H2-Q6, H2-T22,
H2-T23, Hck, Hcls1, Helz2, Hic1, Hpgds, Hsp90aa1, Hspa5, Hspa8, Hsph1, Hyou1, Ier5l, Ifrd2, Igsf10, Igtp, Ihh, Il2rg, Il33, Inpp5d, Irag2, Irf1, Irf9, Irgm2, Itgax, Itgb8,
Kank4, Kif12, Klhdc8a, Laptm5, Lcp2, Ldah, Lgals3bp, Lpcat2, Manf, Maz, Mcpt1, Meox1, Mesd, Mex3a, Mmp2, Mmp23, Mogs, Mrm1, Mrtfa, Muc1, Mybbp1a, Mycn, Myo1f, Nckap1l, Ndp,
Nes, Nfam1, Nfatc1, Noc4l, Nolc1, Nrep, Nsd2, Nup210, Oas1a, Oas1g, Ogfr, Orai1, P2ry12, Pcdh12, Pcdh18, Pdia4, Pdia5, Pigt, Pik3cd, Pla2g4c, Pld4, Plek, Plxnd1, Pml, Ppp1r14b,
Ppp1r3b, Prima1, Prmt1, Prpf19, Psmb8, Psme1, Pspc1, Ptges3, Ptpn2, Ptpn7, Ptprc, Pwp2, Qsox1, Rac2, Rasal3, Retnla, Rflna, Rgs14, Rgs3, Rnase6, Rnf121, Rnf126, Rorc, Ruvbl1, Sall1,
Samsn1, Sapcd2, Sdad1, Sdf2l1, Sec16b, Septin4, Serpinh1, Sf3b4, Slc20a1, Slc41a2, Smyd5, Socs1, Sox18, Spdef, Sphk2, Spi1, Spout1, Sppl2b, Sprr2a2, Sprr2a3, St3gal4, Stat5a, Stip1, Syvn1, Tbl2,
Tbx3, Tcirg1, Tfeb, Tgfb1, Tifab, Tlr12, Tmem106a, Tmem248, Trim28, Trim34a, Tspan14, Tubb5, Txndc11, Tyrobp, Uggt1, Ulbp1, Unc93b1, Vac14, Vps37c, Wdfy4, Wdr5, Yy2, Zbtb40, Zfp768, Zfpm1
